Experiment: MYB KO MOUSE GSE19528 CREEDSID GENE 2197 DOWN
Species: Mus musculus (genes given as human orthologs)
Database: ChEA3 benchmark signatures
Content: genes that go down after a single transcription factor is knocked out, knocked down or overexpressed (GEO study)

Genes (297):
ACP5, ACTB, ACTR3, ADA, ADSS2, AGFG2, AKAP12, AKAP8, ANKRD13A, ANO6, ANP32E, ANXA2, AP3S1, AQP11, ARHGDIB, ARID2, ARL6IP1, ARPP21, ARSI, ATL2, ATP6V0C, BACH1, BCL6, BTG2, BUD31,
BZW1, C1GALT1, CACTIN, CALM2, CAMK4, CAPRIN1, CAPZA1, CASP2, CBFB, CBL, CBX4, CCM2, CCND3, CCNG2, CD164, CD24, CD247, CD3G, CD4, CD6, CD96, CDK17, CDKN2D, CELF2, CEP85,
CHMP1B, CLK1, CNOT2, CNOT6, CNP, COMMD1, CSRP1, CTCF, CTNNB1, CXCR4, CYB5A, DCK, DCTN6, DDIT4, DDX17, DDX39A, DDX3X, DDX3Y, DDX5, DDX54, DEF6, DESI1, DGKE, DGKZ, DHRS3,
DHX15, DHX9, DNAJA1, DNAJB1, DNAJC7, DNTT, DYNLL1, EDEM1, EEF1A1, EIF4A1, EIF4A2, EIF4E3, ELF1, ENDOU, ETS1, EZH2, EZR, F13A1, FAM107B, FAM216A, FBXL12, FBXL14, FGFR1OP2, FMNL2, FYB1,
GFI1, GLCCI1, GMFG, GOLGA7, GPBP1, GRK2, GSE1, GSN, GTF2H4, H2AZ1, H2AZ2, H2BC27P, H3-3A, H3-3B, H4C3, HACL2, HAUS3, HIBADH, HMGB1, HNRNPA2B1, HNRNPAB, HNRNPF, HNRNPH1, HPCAL1, HSDL1,
HSPA8, ICAM2, IFNGR1, IL17RA, IRAG2, ITGA6, ITPR1, KDM3A, KLHL6, LAT, LBR, LCK, LDHB, LGALS9, LIG4, LMNB1, LONRF1, LXN, LY6D, MAP1LC3B, MBTD1, MBTPS1, MCL1, MFHAS1, MIER1,
MNS1, MORF4L1, MPRIP, MRFAP1, MRPL24, MSL2, MTA2, MYLIP, NABP1, NEBL, NFATC3, NFKBIA, NHERF1, NR3C1, NRIP1, NRROS, NSG2, OAZ1, OGT, OSBPL8, OSTM1, PCMTD2, PFN1, PHF23, PIK3IP1,
PKNOX1, PNRC1, PPIA, PPP1CA, PPP1R3B, PPP2CA, PPP2R5A, PPP4C, PPT1, PQBP1, PREP, PRPS2, PRR14, PSAP, PSMA6, PSMC4, PTEN, PTMA, PTPRF, PYCARD, QRICH1, RAD21, RAG1, RAG2, RAP1B,
RAPGEF3, RBBP4, RBM3, RCSD1, RGCC, RMND5A, RNF125, RNF145, RNF167, RNF187, RPA3, RSRP1, SARAF, SASH3, SATB1, SCN4B, SELENOK, SEMA4D, SF3B1, SH2D1A, SH3BGRL, SIN3B, SKP1, SLAMF1, SLAMF6,
SLC16A1, SLC28A2, SLC30A4, SLC38A2, SLC43A1, SLC44A2, SMARCA4, SMARCD2, SMC4, SMOC1, SNU13, SOX4, SP3, SPATA13, SPINT2, SQSTM1, SRSF1, SRSF3, SRSF4, SRSF5, SRSF6, SRSF7, SSBP2, SSNA1, STAG2,
STAP1, STAT5A, STAT5B, STMN1, SUN2, SWI5, TAF9, TAP2, TAPT1, TARDBP, TBC1D10C, TCF12, TCF7, TDP2, TDRD5, TEC, TESPA1, THEMIS, TMSB4X, TNFAIP3, TRA, TRA2B, TRAT1, TRIM11, TRIM17,
TRIM28, TSC22D3, TSPAN13, TXNIP, UBALD2, UBE2S, UBL5, USPL1, WASF2, XBP1, XRCC6, XTBD1, YPEL2, YTHDC1, YTHDF2, YWHAH, YWHAQ, ZBED4, ZBTB18, ZFP36L2, ZMYM1, ZNRF1
